Organism: Rattus norvegicus
Source: Enrichr library DrugMatrix
Set type: genes differentially expressed in rat or human cells and tissues after a compound
Resource: https://ntp.niehs.nih.gov/drugmatrix/

Up-regulated or higher (287):
A2m, Aadat, Abat, Abcc2, Abhd2, Acsl5, Adamts1, Adi1, Agt, Ahcy, Akr1c14, Amacr, Ammecr1l, Anxa1, Apcs, Apoa2, Apoa5, Apoe, Araf, Arf5, As3mt, Asgr1, Tat, Atp5f1a, Atp5mc1,
Atp5mc2, Atp5mf, Atp5pb, Babam2, Bckdhb, Btf3l4, C4bpa, C4bpb, C5h1orf174, Calm2, Camk1, Cbr4, Cbs, Cd63, Cdip1, Cdo1, Cebpa, Cept1, Chchd3, Chka, Chpt1, Ciao2a, Cib2, Clec4f, Clta,
Cltc, Cmbl, Cmpk1, Commd6, Cops6, Cops9, Cox5a, Cox7b, Cpq, Crem, Crot, Csrp1, Cth, Ctsc, Ctsf, Cul3, Cycs, Cyp1a2, Cyp2a2, Cyp2c11, Cyp3a23-3a1, Cyp4f6, Depp1, Dhtkd1, Dnaja2,
Dstn, Ebpl, Echdc2, Eci3, Eef1b2, Eif2s2, Emc3, Ephx1, Ephx2, Erlin1, Etfb, Fabp1, Fads1, Fah, Fbp1, Fmo3, Fndc3a, Fth1, G6pc1, Galnt11, Gamt, Gcgr, Gck, Gckr, Gclm,
Gdi2, Gjb1, Gk, Gls2, Glul, Gnmt, Gnpnat1, Gpat4, Grpel1, Gsta2, Gstm1, Gtf2h5, Hacl1, Hadh, Hao2, Hdip1, Hebp1, Herpud1, Hhex, Hmgb1, Hp, Hrg, Hsd17b10, Hsd17b6, Hsd3b7,
Hspe1, Icam1, Ifrd1, Il1rap, Inpp5d, Khk, Krcc1, Kynu, Lamp2, Ldhal1, Lipc, Ltap1, Lurap1l, Mal2, Man1a1, Maob, Mbl1, Mdh2, Med21, Mfsd2a, Mgat4b, Mgst1, Mpc1, Mrpl32, Mrpl41,
Mrps23, Mrps33, Msrb1, Mtarc1, Myh9, Naxd, Ndfip1, Ndufb8, Ndufs2, Ndufs6, Nedd4l, Nek7, Nfe2l2, Nipsnap3a, Nit2, Nme2, Nnt, Nop10, Nrep, Ntmt1, Nudt4, Oaf, Otc, Pabir1, Pacc1,
Pbld1, Pck1, Pdcd2, Pdcd6, Pdcd6ip, Pdk1, Pfdn5, Pgk1, Pgrmc1, Plg, Polr2f, Pop5, Popdc2, Prdx1, Prodh2, Psmb4, Psmc2, Psme1, Rab11a, Rab5if, Rack1, Ran, Rbbp7, Rbis, Rbm8a,
Rbp1, Rcbtb2, Rcl1, Rdh16, Rfk, RGD1561181, Rida, Rnf130, Rpl10, Rpl10a, Rpl29, Rpl32, Rpl35a, Rpl39, Rps10, Rps17, Rps19, Rps20, Rps3a, Rps5, Rps6, Rps7-ps20, Rpsa, S100a16, Scd2,
Scp2, Sdf4, Sdhd, Sds, Selenof, Sephs2, Serpina10, Serpina3m, Serpina3n, Sfpq, Shmt2, Sik1, Slc25a25, Slc37a4, Slc38a2, Slc46a1, Slpi, Smad5, Spag9, Srd5a1, Srsf11, Srsf3, Stac3, Stmn1, Stx17,
Sub1, Sult1a1, SULT1C1, Sult1e1, Sult2a1, Tacr1, Tbca, Tceal8, Tgoln2, Timm10, Tm4sf4, Tm9sf2, Tmbim6, Tmed2, Tmem11, Tmem150a, Tmem256, Trir, Tsc22d3, Tsku, Tspan12, Txndc12, Txndc15, Ube2b, Ubl3,
Ugp2, Ugt2b15, Uqcrc2, Uqcrh, Use1, Vkorc1, Vmp1, Wfdc2, Zc3h15-ps3, Zfp260, Zfp36, Zfp638

Down-regulated or lower (313):
Abcb11, Abcc6, Abhd14b, Abhd17c, Acaa1b, Acaa2, Acadl, Acadvl, Acly, Acox2, Acp2, Acsl4, Adh1c, Adipor2, Adora3, Adra2b, Adss2, Agl, Aifm1, Ak3, Akr1a1, Akr1d1, Alad, Alb, Alcam,
Aldh3a2, Amfr, Apoa1, Apoc1, Asic3, Atp2b1, Atp5f1c, Atp5mc3, Atp6ap2, Avpr1a, Baat, Banf1, Bsg, Bzw1, C13h1orf115, C1qa, C1qc, C5h1orf50, C9, Ca3, Carhsp1, Cavin3, Ccdc47, Ccl6, Cd14,
Cd302, Cd74, Cdc42, Cdh1, CES5, Churc1, Cideb, Clpx, Clu, Comt, Copb2, Copz1, Cp, Cpb2, Cpn1, Creg1, Creld2, Cxxc5, Cyb5a, Cyp2c22, Cyp2c6, Cyp2e1, Cyp3a18, Cyp51, Cyp7a1,
Dalrd3, Dars1, Dcxr, Ddx27, Desi2, Dgat2, Dhrs1, Dhrs3, Dio1, Dmgdh, Dnajc3, Uox, Dpp4, Ece1, Eif2s1, Eif4g2, Eif5, Enpp2, Erp29, Esd, F10, F5, Fabp7, Fam162a, Fam98a,
Fbxo9, Fcna, Fetub, Fkbp11, Fmo1, Fmo5, G0s2, Gbe1, Gc, Gda, Ghdc, Glyatl2, Gnb1, Gsta3, Gstt3, Gucy1b2, Hadhb, Hmga2, Hmgcs1, Hmgn1, HSD3B, Hspa5, Hspa8, Hspb3, Ibsp,
Idi1, Immt, Inhbe, Insig2, Ip6k1, Isca2, Isyna1, Itih4, Itm2c, Itpa, Jade1, Kank1, Katnbl1, Kcna2, Pnp, Larp4b, Lcat, Ldha, Ldhd, Lgals3bp, Lhpp, Lman1, LOC120101643, LOC120102456, LOC302085,
LOC685548, Lrpap1, Lypla2, Manf, Map2k5, Marchf6, Mgat3, Mpst, Mrfap1, Mrpl18, Mrpl28, Mrps12, Mrps24, Mrps30, Mrps5, Msmo1, Mst1, Mtarc2, Mvd, Mvk, Myo1b, Napa, Ndufa3, Ndufa5, Ndufb11,
Nedd8, Nfatc4, Nfib, Nipsnap1, Nit1, Nlgn2, Nme1, Npc2, Nptxr, Nsdhl, Nsun2, Nudt16l1, Osbpl9, P4hb, Pah, Papss2, Parp16, Pdia3, Pebp1, Pecr, Peli1, Perp, Pfkfb1, Pgam1, Pgap6,
Pigr, Pitpnb, Pklr, Plau, Plk2, Plpp3, Pmpca, Pmvk, Polr2i, Pon1, Ppa1, Ppp1r3c, Prodh1, Prph, Psma2, Psma4, Psma5, Psmb3, Psmb7, Psmd2, Psmd4, Psme4, Psmg1, Puf60, Pxmp2,
Pxmp4, Rad23b, Rai14, Rarres2, Rdh11, Retsat, RGD1564906, RGD1565157, Rnasek, Rpl18, Rpl6, Rps11, Rrp7a, RT1-Da, S100b, Sar1b, Sc5d, Scn4a, Sec11a, Secisbp2l, Serp1, Serpina3c, Serpind1, Serping1, Serpini2,
Sert1, Slc10a1, Slc17a5, Slc22a18, Slc22a7, Slc38a3, Slc40a1, Slc6a12, Slco2b1, Smim14, Smpd1, Snw1, Sod1, Sparc, Spcs3, Spp2, St3gal6, Stat2, Stat3, Stt3b, Suclg1, Sumo3, Swi5, Tardbp, Tcp1,
Tgm2, Tln2, Tmed10, Tmed7, Tmed9, Tmem14c, Tmem176a, Tmem205, Tmpo, Tns1, Tprg1l, Tpt1, Tram1, Trap1, Trnt1, Tsc22d1, Tspan31, Tst, Ttn, Tubb4b, Txn1, Txnip, Ubl4a, Ubqln1, Upb1,
Urah, Uso1, Usp5, Vdac2, Vdac3, Vps25, Vps51, Vtn, Wbp1l, Xpo7, Xylb, Yipf5, Zfp36l1

Gene list: Isoniazid-79 mg/kg in Water-Rat-Liver-1d
